Gene set: CPC014 ASC 24H-BRD-K49865102-10.0
Species: Homo sapiens
Database: Enrichr library LINCS L1000 Chem Pert
Set type: genes differentially expressed after treatment with a drug or compound
Resource: https://clue.io/

Up-regulated or higher (29):
IQGAP1, NTRK2, C11orf71, ANK1, NOX4, AKAP13, FAM135A, TMEM161A, IFT81, TCF12, SYTL2, ARIH2, MPP3, MVB12B, INHBE, APOOL, AKTIP, CD84, ISL1, TCTN1, EPS15, ULK2, PKP3, ABHD2, PSORS1C2,
PRCP, FOXG1, IL12A, BIRC3

Down-regulated or lower (42):
AKT1, AMIGO2, ANXA11, AP1M2, AQP1, ATAD2, ATP6V1D, ATXN2L, BAD, BLCAP, CDC16, CDKN2D, CEP131, CLN8, CNOT4, CTSD, DLEC1, DPYD, DRAP1, DUSP3, EED, EMC7, FAM149B1, FGA, FUBP1,
FXYD7, GPRASP3, GUCY1A2, HLA-DMA, IPO7, ITGA2B, LAGE3, LINC01565, MYL9, PTPN21, SH3BP5, SLC5A6, TIMM17B, TM9SF3, VPS26C, YJU2, ZSCAN12
